Organism: Homo sapiens
Source: Enrichr library LINCS L1000 Chem Pert Consensus Sigs
Set type: genes differentially expressed after treatment with a drug or compound
Resource: https://maayanlab.cloud/sigcom-lincs/#/Download

Up-regulated or higher (246):
DKK1, DCXR, RBBP4, CASP2, SLC15A2, CRYL1, TYRP1, CD300A, HMOX1, LIPG, RPL39L, SORD, CRYAB, ALDH1A1, DLST, DBI, BCR, SH3BP4, CLDN8, IL6ST, BAG2, PRKCZ, ARID5B, SELENOP, F2RL1,
RGS2, TPK1, AOC1, CCL20, HSPB1, MICB, TNFRSF11B, ID2, ANPEP, CETN2, IDH2, NANS, REXO5, TPD52L1, TFPI, TBL1XR1, DEFB1, DSG1, SCEL, WFDC2, TACSTD2, DACH1, AGR2, ALDH3B2, S100A2,
S100A9, ATAD2, IFI6, BAG3, TSPAN8, CRAT, CXCL1, IFIT1, SLC47A1, MYLK, LTF, TAC1, IGFBP6, NPY, ALDH9A1, ARL6IP5, CXCL2, CSF3R, EFHD1, BBOX1, BAZ2B, SPRR1B, RFC5, ISG20, SFTPA2,
SAP30, KLF10, PROM1, NHERF1, TNFAIP8, CST1, EEF1D, FRMD4B, CDC42, UBE2A, FYB1, RBP1, DIP2C, IFITM1, IFI30, TECR, TCIM, YPEL5, TNC, ECI2, CEP170, IDI1, GRB14, BAMBI, MSMO1,
CREB1, PTP4A1, ASF1B, PDZK1IP1, GJA1, SPINK5, GLIPR1, PCYOX1, PEX3, CST3, IDE, NFIB, ZNF185, ALDH8A1, MYO5C, TGFBR2, ALDH2, XRCC5, ECT2, TMEM47, MSRB2, PRPF39, FAM171A1, SERPINA3, SCD,
CFLAR, RDH11, RARRES1, ETNPPL, ATP6V1D, E2F2, CCL18, MAP3K8, KDM5D, MUC1, CAPRIN1, ELK3, LMO2, PPP2R3C, MICA, CYBA, CAPG, DAZAP2, SC5D, CLEC3B, HSF2, FLT3, CXCL5, SSR3, SFN,
SPRR2B, SFRP1, IMPA2, NSDHL, CD14, CLDN10, CKS2, KRCC1, PRKCH, CARMIL1, PI3, MAN1A1, TPSAB1, IFITM2, F5, S100A7, SELENOT, HTR2B, NUP85, PCP4, ACAT2, TSPYL1, HOPX, MALL, COBL,
NQO2, MFAP3L, CD44, MCUB, GMDS, STEAP1, GATA2, CNOT8, ASRGL1, SERPINB6, HSPB8, BAD, CDC20, SLC44A4, FGF13, PLIN3, ADI1, MS4A6A, PTHLH, MYB, MAP7, VCAN, GPER1, SMS, TRIM22,
WWTR1, SLC6A14, SERPINB4, DYRK3, PENK, GOLT1B, DNAJB1, CDCA4, HSPA1A, CXCL8, GSTA4, JPT1, DDIT4, CDK2AP2, CALB1, MERTK, FKBP5, DHCR7, LSM5, WIF1, GREB1, CTTN, SPP1, SERPINA1, TRAPPC3,
KRT14, AMACR, ALCAM, MGP, ABCB1, RHOT1, TMC5, MMP12, TUBB, GSTM3, EIF1AY, CD99, MFF, MAGT1, AQP1, CRYBG1, EFNA1, SYNE1, COBLL1, KRT5, IRX5

Down-regulated or lower (249):
A2M, ABCC10, ABCC3, ABCG1, ACADVL, ADARB1, ADGRL3, AKAP12, AKR1B1, ALOX5AP, AMPD3, ANXA10, APBA2, AQP3, ARFGEF1, ARG2, ARHGDIB, ARMCX2, ARNT2, ASS1, B4GALT5, BCAM, BEX1, BEX3, C1QA,
CA11, CA2, CAMSAP2, CAPRIN2, CAST, CBS, CCL4, CCL5, CCR5, CD40, CD83, CDC42BPA, CDK14, CELSR1, CHAC1, CHD7, CHI3L1, CHST1, CHST2, CILP, CLC, CLIP2, CLIP3, CNN3, COL11A1,
COL16A1, COL9A2, CP, CSF2RB, CST7, CTNND1, CTSG, CXCL10, CXCL9, DDX21, DEFA4, DENND1B, DEPP1, DIPK1A, DMPK, DMXL2, DNAJA3, DNM1L, DNTTIP2, DOCK9, DYNC1LI2, EBI3, EDEM1, EEF1A2, EFNB2,
EGR2, EHD3, ESRP2, ETS2, FBXL12, FCGBP, FGA, FGB, FGFR2, FKBP11, FKBP4, FUT1, FZD5, GABBR1, GALNT7, GAREM1, GBP1, GCLC, GMFG, GNA15, GOLGA8A, GOT2, GPNMB, GPRASP1, GRAMD1C,
GRB7, GSDMB, GTPBP8, GZMA, HAMP, HIC2, HLA-DQA1, HNMT, HOXB2, ICE1, IGFBP2, IL2RB, INAVA, IRS2, ITGAE, ITGB1, ITGB7, JAG1, JCHAIN, KCNS3, LCK, LEPROTL1, LRP1, LY6E, MAGEA4,
MAN1C1, MAPK8IP3, MARCKS, MARK1, MEST, MET, MICALL2, MKNK1, MMP2, MRPS16, MRPS28, MSLN, MTRR, MYC, MYH10, MYH9, NCAM1, NES, NFATC3, NFATC4, NFE2L1, NID1, NMU, NPTX2, NR4A2,
NVL, NXN, OBSL1, ORC1, OSBPL10, P2RX5, PAK3, PARP8, PBX3, PCDH17, PCSK6, PDE4A, PDGFRA, PDLIM7, PEG3, PFKL, PHC1, PHLDA1, PIEZO2, PIK3CA, PIM1, PLA2G4A, PLEKHA5, PLEKHM1, PLXDC1,
PLXNB2, PMM2, POFUT2, POU2AF1, PPP2R5E, PPWD1, PRG2, PRKDC, PRTN3, PRUNE2, PSCA, PTGER4, PTPRC, PTPRE, PTPRF, PTPRK, PXDC1, RAB33A, RESF1, RFTN1, RGCC, RGL1, RGS16, RIMS3, RRS1,
RTN2, SAMSN1, SCG5, SCRIB, SHC1, SLC16A1, SLC23A2, SLC25A14, SLC39A14, SLC7A5, SMARCC2, SNAI2, SPINK1, SPOCK2, SPRED2, SPRY1, ST6GALNAC5, STAP1, SUSD4, SWAP70, SYT17, TCEAL9, TCF4, TENT4A, TGFB1,
THAP11, THBS1, TIMP3, TLE1, TLN1, TM9SF3, TMEM184B, TMEM255A, TMPRSS3, TNIP2, TNPO1, TNS2, TNS3, TOB1, TRIB3, USP7, VASH1, VEGFA, VOPP1, WASHC4, WDR7, WSB1, WT1, ZNF395

Gene set: Tibolone
